Organism: Mus musculus
Source: Enrichr library HDSigDB Mouse 2021
Set type: gene signatures collected for Huntington's disease research
Resource: https://www.hdinhd.org/

Genes (1082):
Aars2, Abca3, Abca7, Abcb7, Abcd1, Abhd15, Acap1, Acot10, Acsl4, Actn2, Adam11, Adamts17, Add3, Adgrg1, Adgrg2, Adgrl4, Ado, Adra1a, Aff2, Aff3, Agap1, Agap2, Agbl4, Agrn, Aifm1,
Aire, Ak1, Akap11, Aldh1a3, Aldh3a1, Aldh7a1, Alg13, Alpk3, Amer1, Amer2, Amer3, Ammecr1, Amn, Amot, Ank2, Ankrd11, Ankrd44, Antkmt, Antxr2, Ap1s2, Ap3m2, Apbb2, Apex2, Apln, Apoo,
Apool, Ar, Araf, Arhgap4, Arhgap45, Arhgap6, Arhgef17, Arhgef3, Arhgef6, Arhgef9, Arid5b, Armcx1, Armcx2, Armcx3, Armcx4, Armcx5, Armcx6, Arpc1b, Arx, Asah1, Atf6b, Atg16l2, Atg4a-ps, Atp2a3, Atp6ap1,
Atp6ap2, Atp7a, Atrx, Avpr1a, B3gnt9, B4galnt3, Bcap31, Bcor, Bcorl1, Bex1, Bex3, Bex6, Bgn, Bmp4, Bmp7, Bmp8a, Bnip3, Bok, Brcc3, Brwd3, Btbd19, C1galt1c1, C1ql1, C2cd4a, C2cd4b,
C2cd4d, Cabcoco1, Cacna1f, Cadm1, Calb1, Camta1, Card14, Carmil2, Cask, Ccdc160, Ccdc22, Ccdc3, Cck, Ccna1, Ccnq, Ccnyl1, Ccr10, Cd164l2, Cd247, Cd81, Cd99l2, Cdc14b, Cdc42ep5, Cdh1, Cdh9,
Cdk16, Cdk18, Cdk5r1, Cdk6, Cdkl2, Cdkl5, Cdkn1c, Cdx4, Celsr3, Cenpb, Cenpi, Cep104, Cers4, Ces4a, Cetn2, Cfap47, Chat, Chic1, Chm, Chml, Chrdl1, Chst7, Ciart, Cidea, Cilp2,
Cimip2c, Cited1, Ckb, Clcn4, Clcn5, Cldn15, Clec2l, Clic6, Cmc4, Cmpk1, Cmtm5, Cmya5, Cnksr2, Cnnm2, Cnp, Cnrip1, Cntn1, Cog2, Col18a1, Col4a5, Col4a6, Col9a2, Cox7b, Cpeb1, Cpeb4,
Cpt1b, Cpt1c, Cr1l, Cracdl, Crmp1, Crygn, Csgalnact1, Csnk1d, Cstf2, Ctif, Ctps2, Cul4b, Cyb5r2, Cyp24a1, Dach2, Dbndd2, Dbp, Dbx1, Dcaf12l1, Dcaf12l2, Dchs2, Dctn1, Dctn4, Dcx, Ddr1,
Ddx3x, Ddx3y, Def6, Dennd10, Dennd1c, Derl3, Des, Dffb, Dgkk, Dhx40, Diaph2, Dio3, Disc1, Dixdc1, Dkc1, Dlg3, Dll1, Dlx6, Dmd, Dnaaf6, Dnai1, Dnajb5, Dnajc6, Dnali1, Dnase1l1,
Doc2b, Dock11, Dot1l, Dpm2, Dpysl5, Dsc3, Duox2, Dusp1, Dusp6, Dusp9, Dynlt3, Ebf1, Ebf3, Ebf4, Ebp, Ece2, Ecel1, Echdc1, Echdc3, Eda, Edaradd, Efcab3, Efnb1, Egfl6, Egr3,
Egr4, Eif1ax, Eif2ak4, Eif3m, Elavl3, Elf4, Elk1, Ell2, Elmod1, Elovl4, Emd, Eml3, Emp3, Enox2, Eola1, Ephx3, Erbb3, Ercc6l, Espn, Esr1, Esx1, Exoc3l4, F8, Fa2h, Fabp5,
Fam120c, Fam124a, Fam181b, Fam199x, Fam219a, Fam3a, Fam50a, Fancb, Fbll1, Fbxl14, Fbxo21, Fbxo39, Fez1, Fgd1, Fgf13, Fgfr2, Fhl1, Fhl2, Fkbpl, Flna, Flnb, Fmc1, Fmr1, Fndc11, Fosb,
Foxc2, Foxd3, Foxe3, Foxf1, Foxf2, Foxi2, Foxk1, Foxk2, Foxl2, Foxo4, Foxp4, Frmd5, Frmpd4, Ftsj1, Ftx, Fundc2, Fxyd1, Fxyd3, Fxyd7, Fzd7, Gab3, Gabra3, Gabre, Gabrq, Galnt12,
Gata3, Gata5, Gata6, Gatm, Gcnt2, Gdf7, Gdi1, Gdnf, Gdpd2, Gemin7, Gfi1, Gfra1, Gla, Glcci1, Glra1, Glud1, Gng7, Gnl3l, Gnpnat1, Gpc3, Gpc4, Gpc5, Gpkow, Gpm6b, Gpr101,
Gpr158, Gpr173, Gpr37, Gpr37l1, Gpr50, Gpr6, Gpr62, Gprasp1, Gprasp2, Gramd1b, Gria3, Grik2, Gripap1, Grm1, Grm2, Grm3, Gsc, Gspt2, Gsx1, Gtf2h4, Gykl1, H2bc18, H3c13, H3c2, H4c6,
Hand2, Has1, Haus7, Hccs, Hcfc1, Hdac6, Hdac8, Hdx, Henmt1, Heph, Hhip, Hlcs, Hmgb3, Hmgn5, Hnf1b, Hnrnpf, Hnrnph2, Hoatz, Hormad2, Hoxa2, Hoxa3, Hoxa4, Hoxa5, Hoxa6, Hoxa7,
Hoxb1, Hoxb3, Hoxb4, Hoxb6, Hoxb7, Hoxb9, Hoxc4, Hoxc5, Hoxc6, Hoxd10, Hoxd11, Hoxd8, Hoxd9, Hr, Hs3st3a1, Hs3st3b1, Hs6st2, Hsd17b1, Hsd17b10, Hspa1a, Hspa1b, Hspa1l, Htatsf1, Htr2c, Htra1,
Huwe1, Idh3g, Ids, Ier3, Igbp1, Igf1r, Igsf1, Igsf11, Ikbkg, Ikzf3, Il13ra1, Il1rapl1, Il1rapl2, Il4i1, Il7, Ints6l, Irak1, Irf6, Irs2, Irs4, Irx1, Irx2, Irx4, Islr2, Ism1,
Itm2a, Itpr1, Itpripl2, Jade3, Jph4, Kcna7, Kcnab3, Kcnc3, Kcnc4, Kcnd1, Kcnj12, Kcnn4, Kctd11, Kdm3b, Kdm5c, Kdm5d, Kdm6a, Kif17, Kif1a, Kif21b, Kl, Klc2, Klf14, Klf8, Klhl13,
Klhl15, Klhl34, Klhl35, Klhl4, Krt19, Krt77, L1cam, Lage3, Lamb3, Lamp2, Lancl3, Las1l, Lbx1, Lbx2, Lca5, Ldoc1, Lefty1, Lefty2, Lhx6, Lig4, Lmnb2, Lmx1a, Lmx1b, Lonrf3, Loxl2,
Lpar5, Lpin1, Lratd1, Lrba, Lrch2, Lrif1, Lrp1b, Lrp5, Lrrc71, Ltbp2, Ltk, Lysmd1, Mab21l2, Macrod2, Macroh2a2, Maff, Maged1, Maged2, Magee1, Magee2, Mageh1, Magix, Magt1, Maml3, Mamstr,
Maoa, Maob, Map1lc3a, Map3k11, Map3k15, Map4k1, Map7d2, Map7d3, Mapk15, Marcks, Marcksl1, Matn2, Mbnl3, Mbp, Mbtps2, Mcc, Mcf2, Mcf2l, Mcts1, Mecp2, Med12, Med14, Medag, Meioc, Meox2,
Mettl16, Mex3d, Mga, Mgat3, Mgmt, Mid1, Mid1ip1, Mid2, Mir106a, Mir1247, Mir193a, Mir718, Mlxipl, Mmgt1, Mmp15, Mocs1, Morc4, Morf4l2, Mosmo, Mospd1, Mospd2, Mpdu1, Mpl, Mpp1, Mpp2,
Mrtfb, Msc, Msl3, Msn, Msx2, Mta2, Mta3, Mtcl2, Mtcp1, Mtm1, Mtmr1, Mtmr11, Mtmr7, Mturn, Myadml2, Myo10, Myo1d, Myo1f, Myo1g, Naa10, Nacad, Nap1l2, Nat8l, Nav1, Nde1,
Ndp, Ndufa1, Ndufb11b, Nectin1, Nefm, Neurod2, Neurog2, Nexmif, Nfasc, Nfic, Nfix, Nhlh2, Nhs, Nhsl2, Nkap, Nkrf, Nkx2-2, Nkx2-4, Nlgn3, Nol4l, Nono, Notch1, Notch4, Npm2, Nr0b1,
Nr5a1, Nrbf2, Nrip2, Nrip3, Nrk, Nrtn, Nsd1, Nsdhl, Ntsr1, Nub1, Nudt10, Nup62cl, Nxph2, Nxph4, Nxt2, Nyap1, Ocrl, Ogt, Olig2, Ophn1, Osbpl5, Osr2, Otud5, Pabpc5, Padi2,
Pak3, Pank4, Papln, Paqr6, Paqr9, Pax3, Pax6, Pax9, Pbdc1, Pbx1, Pcdh17, Pcdh19, Pcdh8, Pcdhb1, Pcsk1n, Pcyt1b, Pde4c, Pde4d, Pde8a, Pde8b, Pdha1, Pdha2, Pdk3, Pdlim2, Pdzd11,
Pdzd4, Penk, Per3, Pfn3, Pgk1, Pgrmc1, Phactr1, Phax, Phf6, Phf8, Phka1, Phka2, Phyhipl, Piezo2, Piga, Pim2, Pin4, Pir, Pitpnc1, Pitx1, Pja1, Plcb2, Plec, Plekhb1, Plekho2,
Pllp, Plp2, Plpp4, Plxna3, Plxnb3, Plxnc1, Pnck, Pnma3, Pola1, Pomgnt2, Porcn, Pou3f1, Pou3f2, Pou3f3, Pou3f4, Ppp1cc, Ppp1r14a, Ppp1r3f, Ppp2r1a, Ppt2, Pqbp1, Praf2, Prdm13, Prdm14, Prdm16,
Prdm6, Prdm8, Prdx4, Prickle3, Prkcz, Prkx, Prlhr, Prnd, Prom1, Prph, Prps1, Prps2, Prr7, Prrg1, Prrt1, Prrt3, Psmd10, Ptchd1, Ptgds, Ptpdc1, Ptprf, Ptprn, Ptprn2, Pwwp3a, Pxk,
Qrfpr, Rab1b, Rab33a, Rab39b, Rab9b, Radx, Rai2, Rap2c, Rasa3, Rasgef1c, Raver1, Rbbp4, Rbbp7, Rbm10, Rbm3, Rbm41, Rbmx, Rbmx2, Rbmxl1, Rdh10, Rec8, Renbp, Reps2, Rere, Rfesd,
Rgn, Rgs14, Rgs22, Rgs9bp, Rhob, Rhobtb3, Rhod, Rhpn2, Ribc1, Ribc2, Ric3, Rin3, Rlim, Rnf112, Rnf128, Rnf207, Rnf208, Rnf32, Rnpc3, Rnps1, Rp2, Rpgr, Rpl10-ps3, Rpl36a, Rpl36al,
Rpl39, Rpp25, Rps4x, Rps6ka3, Rps6ka6, Rps6kl1, Rragb, Rsph9, Rtl4, Rtl5, Rtl8a, Rtl9, Rtn1, Rtn4rl1, Rtp1, Runx3, S100b, Sall3, Samd11, Sat1, Scml2, Scn2b, Scnm1, Scube1, Sdcbp2,
Sdhd, Sema4b, Serp2, Serpinb9h, Sh3bgrl, Sh3kbp1, Shb, Shc4, She, Shisa2, Shisa6, Shld2, Shox2, Shroom2, Shroom4, Siglec15, Sim1, Six3, Six6, Skap1, Ski, Slc10a3, Slc12a8, Slc16a1, Slc16a2,
Slc17a7, Slc18a3, Slc22a23, Slc25a10, Slc25a14, Slc25a43, Slc25a5, Slc25a53, Slc35a2, Slc38a4, Slc38a5, Slc43a1, Slc44a2, Slc6a1, Slc6a4, Slc6a6, Slc6a8, Slc7a10, Slc7a3, Slc7a5, Slc8a2, Slc9a3, Slc9a6, Slc9a7, Slitrk1,
Slitrk2, Slitrk4, Smad2, Smarca1, Smc1a, Smc1b, Smim10l2a, Sms, Smurf1, Sned1, Snord61, Snx12, Snx21, Snx25, Snx31, Sod3, Sowaha, Sowahd, Sox1, Sox10, Sox18, Sox2, Sox3, Sp5, Sp6,
Sp8, Spaca5, Spata18, Speg, Spg11, Spi1, Spin4, Spock3, Srpk3, Srpx, Ssr4, Sstr1, St18, St7, Stag2, Stard8, Stk26, Stk32c, Stmn4, Stxbp5l, Sult4a1, Suv39h1, Syn1, Syne3, Syngap1,
Syp, Syt11, Syt15, Syt16, Sytl1, Sytl4, Tab3, Taf1, Taf4, Taf7l2, Taf9b, Tafa1, Tapbp, Tbc1d1, Tbc1d25, Tbc1d8b, Tbcd, Tbl1x, Tbx15, Tbx22, Tbx3, Tbx4, Tcea2, Tceal1, Tceal3,
Tceal5, Tceal7, Tceal8, Tceal9, Tceanc, Tektl1, Tex26, Tfap2a, Tfap2b, Tfdp1, Tfe3, Tgfbr2, Thap3, Thbd, Thbs1, Thbs2, Thoc2l, Timm13, Timm17b, Timm8b, Timp1, Tle1, Tlx2, Tmeff2, Tmem164,
Tmem171, Tmem185a, Tmem229a, Tmem255a, Tmem35a, Tmem45b, Tmem47, Tmlhe, Tmsb15a, Tmsb4x, Tnfaip2, Tnfrsf10b, Tnk1, Tns3, Tnxb, Tor4a, Tox3, Tpbg, Traf3ip2, Tril, Trim15, Trim2, Trim31, Trim67, Trim71,
Trim72, Trim9, Trmt2b, Tro, Trpc4, Trpc5, Trps1, Tsc22d3, Tspan10, Tspan14, Tspan6, Tspan7, Tspyl2, Tsr2, Ttbk1, Ttc12, Ttc22, Ttyh1, Ttyh2, Txlng, Uba1, Ube2a, Ubl4a, Ubqln2, Uhrf1,
Ulk2, Unc79, Upf3b, Upp1, Uprt, Uqcrc1, Usp11, Usp27x, Usp42, Usp51, Usp9x, Usp9y, Utp14a, Uty, Uxt, Vars2, Vav2, Vax1, Vbp1, Vma21, Vsig10l, Vwa1, Vwa8, Vwc2, Wdr13,
Wdr44, Wdr45, Whrn, Wnk3, Wnk4, Xiap, Xk, Xkrx, Yipf6, Zbtb22, Zbtb33, Zbtb38, Zbtb45, Zbtb46, Zc3h12d, Zc4h2, Zcchc12, Zcchc14, Zdhhc15, Zdhhc9, Zfpm1, Zfx, Zic3, Zic4, Zic5,
Zik1, Zmat1, Zmiz1, Zmym3, Zscan18, Zxdb, Zyg11a

Gene set: Locuses With Increased DNA Methylation In Frontal Lobe Of AD Vs Control GSE72778
Study: GSE72778
